Organism: Homo sapiens
Source: Harmonizome dataset LINCS L1000 CMAP Signatures of Differentially Expressed Genes for Small Molecules
Set type: small molecule perturbation
Association: gene-small molecule associations by differential expression of gene following small molecule perturbation
Measurement: gene expression by L1000 assay

Increased expression (59):
ISG15, SQOR, MDM2, S100A2, KRT6A, NR4A2, LPXN, KRT14, H2BC12, DUSP1, 1060P11.3, LAMP5, DDB2, FTH1, CXCR4, LGALS1, SFN, NR4A1, SECISBP2L, HERPUD1, STC2, LRRC32, CDKN1A, SPEN, PSAT1,
ENC1, BTG2, ZMAT3, DUSP14, MMP9, RGS1, TP53I3, AQP3, NUPR1, SLC7A11, MEIS1, IGHM, EGR1, SESN1, IFI6, MRPL19, GADD45A, INHBA, SRGN, BASP1, SNAI2, NQO1, H2BC12L, KRT17, GDF15,
EGR2, DSG2, SQSTM1, FOSB, FAS, TIPARP, SCG5, ABHD2, TRIM22

Decreased expression (38):
FSTL1 RARRES1 APOA2 SORBS3 FLRT3 COL1A2 ENPP1 GATA3 CALR NDC80 TM9SF3 WDTC1 APLP2 RBMS1 KCTD12 TUBB2A HSD17B11 NCAPG TGFBR2 MATN2 NEMP1 PCOLCE2 FLNA NMU MYBL2
FOXM1 PRKD3 CCNF MXRA5 FGG MGP PAPSS2 DLK1 LIN28A CDC25A MCM3 SLC5A3 EPHA3

Gene list: BRD-K54256913_MK-1775_A375_24_h_3.33_um
